# BRD-K65814004_-666_NPC_24.0_h_10.0_um

Organism: Homo sapiens
Source: Harmonizome dataset LINCS L1000 CMAP Signatures of Differentially Expressed Genes for Small Molecules
Set type: small molecule perturbation
Association: gene-small molecule associations by differential expression of gene following small molecule perturbation
Measurement: gene expression by L1000 assay

Increased expression (70):
1060P11.3, ACKR3, ALOX5AP, ASCC3, AZU1, BAX, BLNK, BTG2, CAMK2N1, CASP1, CD44, CD74, CDKN1A, CEACAM6, CLCA1, COL4A5, CPNE3, CRYBG1, DUOX2, FHOD3, FOSL1, FUT1, GADD45A, GASK1B, HLA-DPA1,
HLA-DQA1, IGFBP5, INSIG1, IRS1, JAG1, JUP, KRT20, LCN2, LPAR6, MAOA, MME, MPO, MUC2, MYOF, NCF2, OLFM4, PEG3, PERP, PLAT, PRKCI, PRKX, PRTN3, PXN, PYCARD, ROBO1,
RUNX1T1, SCPEP1, SEMA3C, SERPINA1, SESN1, SLC2A3, SNAI2, SPINK4, STC1, SUSD4, TBX3, TBXA2R, THBS1, TIGAR, TPP1, TRIM22, WARS1, WFDC1, ZC3H12A, ZNF331

Decreased expression (102):
- AKR7A2 (aldo-keto reductase family 7 member A2)
- AMD1 (adenosylmethionine decarboxylase 1)
- ANP32E (acidic nuclear phosphoprotein 32 family member E)
- ASF1B (anti-silencing function 1B histone chaperone)
- ATP1B3 (ATPase Na+/K+ transporting subunit beta 3)
- BIRC5 (baculoviral IAP repeat containing 5)
- BST2 (bone marrow stromal cell antigen 2)
- BZW1 (basic leucine zipper and W2 domains 1)
- CAPZB (capping actin protein of muscle Z-line subunit beta)
- CCNA2 (cyclin A2)
- CCNF (cyclin F)
- CDC25A (cell division cycle 25A)
- CDC7 (cell division cycle 7)
- CDH2 (cadherin 2)
- CDKN1C (cyclin dependent kinase inhibitor 1C)
- CENPF (centromere protein F)
- CENPU (centromere protein U)
- CIT (citron rho-interacting serine/threonine kinase)
- CNP (2',3'-cyclic nucleotide 3' phosphodiesterase)
- CPS1 (carbamoyl-phosphate synthase 1)
- CSPG5 (chondroitin sulfate proteoglycan 5)
- CSRP1 (cysteine and glycine rich protein 1)
- CYP1B1 (cytochrome P450 family 1 subfamily B member 1)
- DDX3Y (DEAD-box helicase 3 Y-linked)
- DLGAP5 (DLG associated protein 5)
- DTL (denticleless E3 ubiquitin protein ligase adapter)
- DYNLL1 (dynein light chain LC8-type 1)
- EIF2S2 (eukaryotic translation initiation factor 2 subunit beta)
- EZH2 (enhancer of zeste 2 polycomb repressive complex 2 subunit)
- FABP7 (fatty acid binding protein 7)
- FKBP11 (FKBP prolyl isomerase 11)
- FSTL1 (follistatin like 1)
- FUS (FUS DNA/RNA binding protein)
- GNAS (GNAS complex locus)
- GOLGA7 (golgin A7)
- GRB14 (growth factor receptor bound protein 14)
- HMGB3 (high mobility group box 3)
- HNRNPR (heterogeneous nuclear ribonucleoprotein R)
- HOXC6 (homeobox C6)
- ICMT (isoprenylcysteine carboxyl methyltransferase)
- IMPA2 (inositol monophosphatase 2)
- IRAK1 (interleukin 1 receptor associated kinase 1)
- ITGB1BP1 (integrin subunit beta 1 binding protein 1)
- KIF20A (kinesin family member 20A)
- KPNB1 (karyopherin subunit beta 1)
- KRT7 (keratin 7)
- LEPR (leptin receptor)
- MARCKS (myristoylated alanine rich protein kinase C substrate)
- MARCKSL1 (MARCKS like 1)
- MCM2 (minichromosome maintenance complex component 2)
- MCM5 (minichromosome maintenance complex component 5)
- MCM6 (minichromosome maintenance complex component 6)
- MELK (maternal embryonic leucine zipper kinase)
- MSH6 (mutS homolog 6)
- NAP1L1 (nucleosome assembly protein 1 like 1)
- NFIB (nuclear factor I B)
- NME4 (NME/NM23 nucleoside diphosphate kinase 4)
- NUP210 (nucleoporin 210)
- NUP62 (nucleoporin 62)
- NUP98 (nucleoporin 98 and 96 precursor)
- PAFAH1B3 (platelet activating factor acetylhydrolase 1b catalytic subunit 3)
- PCDH9 (protocadherin 9)
- PCLAF (PCNA clamp associated factor)
- PDLIM2 (PDZ and LIM domain 2)
- PHGDH (phosphoglycerate dehydrogenase)
- PLA2G15 (phospholipase A2 group XV)
- POLE2 (DNA polymerase epsilon 2, accessory subunit)
- POLR2I (RNA polymerase II subunit I)
- PRAME (PRAME nuclear receptor transcriptional regulator)
- PRDX1 (peroxiredoxin 1)
- PRDX4 (peroxiredoxin 4)
- PRIM1 (DNA primase subunit 1)
- PSPH (phosphoserine phosphatase)
- PTMA (prothymosin alpha)
- PTP4A2 (protein tyrosine phosphatase 4A2)
- PXMP2 (peroxisomal membrane protein 2)
- RAPGEF2 (Rap guanine nucleotide exchange factor 2)
- RPN2 (ribophorin II)
- RPS11 (ribosomal protein S11)
- SEPHS1 (selenophosphate synthetase 1)
- SERBP1 (SERPINE1 mRNA binding protein 1)
- SET (SET nuclear proto-oncogene)
- SORBS3 (sorbin and SH3 domain containing 3)
- SPCS3 (signal peptidase complex subunit 3)
- SRSF6 (serine and arginine rich splicing factor 6)
- STMN1 (stathmin 1)
- TCF4 (transcription factor 4)
- TFAP2B (transcription factor AP-2 beta)
- TIMELESS (timeless circadian regulator)
- TMPO (thymopoietin)
- TNS1 (tensin 1)
- TOP2A (DNA topoisomerase II alpha)
- TRAM1 (translocation associated membrane protein 1)
- TSPAN8 (tetraspanin 8)
- TUBB (tubulin beta class I)
- TYMS (thymidylate synthetase)
- UBE2S (ubiquitin conjugating enzyme E2 S)
- UCHL1 (ubiquitin C-terminal hydrolase L1)
- VCAM1 (vascular cell adhesion molecule 1)
- VOPP1 (VOPP1 WW domain binding protein)
- YWHAQ (tyrosine 3-monooxygenase/tryptophan 5-monooxygenase activation protein theta)
- ZNF22 (zinc finger protein 22)
